Organism: Mus musculus
Source: Enrichr library HDSigDB Mouse 2021
Set type: gene signatures collected for Huntington's disease research
Resource: https://www.hdinhd.org/

Genes (29):
- Tacc2 (transforming, acidic coiled-coil containing protein 2)
- Naaladl1 (N-acetylated alpha-linked acidic dipeptidase-like 1)
- Fads1 (fatty acid desaturase 1)
- Il3ra (interleukin 3 receptor, alpha chain)
- Gdf3 (growth differentiation factor 3)
- Eva1c (eva-1 homolog C)
- Fjx1 (four jointed box 1)
- Atp6v0b (ATPase, H+ transporting, lysosomal V0 subunit B)
- Wnt9a (WNT family member 9A)
- Bst2 (bone marrow stromal cell antigen 2)
- Scamp5 (secretory carrier membrane protein 5)
- Ly6g5c (lymphocyte antigen 6 family member G5C)
- Nectin1 (nectin cell adhesion molecule 1)
- Sgms2 (sphingomyelin synthase 2)
- Reep2 (receptor accessory protein 2)
- Mcoln1 (mucolipin 1)
- Smoc1 (SPARC related modular calcium binding 1)
- Ankrd45 (ankyrin repeat domain 45)
- Resf1 (retroelement silencing factor 1)
- Kif5c (kinesin family member 5C)
- Dlgap1 (DLG associated protein 1)
- Ammecr1l (AMME chromosomal region gene 1-like)
- Adra2a (adrenergic receptor, alpha 2a)
- Pkn1 (protein kinase N1)
- Nkain1 (Na+/K+ transporting ATPase interacting 1)
- Klf16 (Kruppel-like transcription factor 16)
- Mapk8ip1 (mitogen-activated protein kinase 8 interacting protein 1)
- Hdhd3 (haloacid dehalogenase-like hydrolase domain containing 3)
- Gabarap (gamma-aminobutyric acid receptor associated protein)

Gene set: HD-specific Set Of Genes (Cluster 8) PMID28499347
Study: PMID:28499347
